Organism: Homo sapiens
Source: Enrichr library L1000 Kinase and GPCR Perturbations
Set type: genes differentially expressed after knockdown, knockout, mutation or overexpression of the named gene
Resource: https://clue.io/

Up-regulated or higher (300):
A4GNT, ABCA5, ACHE, ACSBG1, ACSL6, ACVR1B, ADAM18, ADGRV1, ADH5, ADNP, AHSA1, ANKS1B, ARF6, ARHGAP26, ARHGAP28, ARHGAP5, ASCL3, ATG10, ATRX, ATXN3, BBS9, BCKDHB, BTG4, C1orf35, C3orf36,
C6orf120, C8B, CAPN5, CASP10, CBLL1, CCKAR, CCNE2, CCZ1, CDC123, CDC37, CDK20, CDK2AP2, CEBPA, CEBPG, CEP152, CERNA1, CFAP46, CFAP69, CFAP74, CGRRF1, CHAT, CHRM3, CHRM4, CHRND, CLPX,
CNTN5, CSF2, CSTF1, CT62, CTIF, CXCL12, CYLC2, DAGLA, DBF4B, DCAF11, DDX4, DDX41, DDX52, DHX34, DKFZP547G183, DLGAP2, DNAJC28, DNAJC8, DOP1B, DPF3, DRD1, DRD3, DUSP21, DYM, EEF2KMT,
EFCAB6, EIF4E, ELOC, EMC1, ENG, ENTPD6, EXTL1, FAAH, FAM182B, FAM224A, FAM86C1P, FANCE, FCAR, FCGR1A, FGF21, FHL5, FLJ11292, FSD1, FSHR, GABRA5, GALNT11, GALR2, GAP43, GDF3, GKN1,
GLRA2, GLRA3, GMPR2, GORASP2, GPATCH1, GPR3, GPR4, GRK4, GRM7, GSG1, GUCA1A, GUCY1A2, H1-3, H2BC4, HCCS, HCN4, HERC4, HHIPL2, HMGB3, HOXB9, HOXC11, HOXD3, HS3ST3B1, HSD17B3, HSPH1,
HTR4, HYOU1, ICAM5, IFIT2, IFT88, IL3, IMPG1, INHBE, INTS13, INTS3, ITPK1, KCNIP1, KCNQ2, KCNV2, KEL, KIAA0753, KIF16B, KIF25-AS1, KIR2DL4, KLHL28, LAS1L, LENEP, LETM1, LHB, LINC00472,
LINS1, LOC100130331, LOC100130741, LOC220594, LOC284244, LOC80054, LPCAT4, LRRC59, LZTS1, MANEA, MAPK4, MARK3, MCAT, MCF2L-AS1, MRE11, MRPL18, MRPL22, MRPS14, MTMR3, MUC6, NADSYN1, NCDN, NCR2, NEUROG1, NOL8,
NOX3, NPHP1, NPY2R, NR6A1, NXF2, ONECUT1, ONECUT2, OR10C1, P2RX2, PACRG, PAPOLB, PAPPA2, PAX1, PCDH11Y, PCDHGB5, PDE11A, PENK, PFKL, PFKM, PITPNM3, PLCH1, PLEK, PMCHL1, PNLIPRP2, POU3F1,
POU3F3, PPY2P, PRKCQ, PRPF4, PSMD1, PTPN2, PURG, QKI, RAB4A, RAD51C, RAD52, RALGDS, RAPGEF4, RARB, RASSF4, RBM48, REST, RFC2, RFPL3S, RFX1, RFX3, RNF111, RPA4, RPL23AP32, S1PR5,
SCGN, SCN11A, SEC14L3, SEMA3D, SH2B2, SIAH1, SIN3B, SLC15A3, SLC1A2, SLC25A17, SLC6A1, SMAD3, SMIM8, SOCS6, SPATA1, SPATA31C2, SSTR4, STAP2, STIP1, SUGP1, TAOK2, TAPT1, TAS2R8, TAS2R9, TBL1X,
TCF25, TERF1, TEX13B, TEX28, THAP9, TIAM2, TIMM17B, TMEM248, TMEM8B, TNNI3K, TOB2, TRAF6, TRPC2, TSGA10, TSR1, TTC19, TTPAL, TUBA4B, UBE2K, UCHL5, UMPS, UNC5C, UNG, UTF1, VGLL3,
WDHD1, WDR73, WT1-AS, XIAP, YIPF3, YTHDC1, YY1, ZBBX, ZBED4, ZC3H4, ZMYND10, ZNF132, ZNF160, ZNF180, ZNF214, ZNF322P1, ZNF343, ZNF407, ZNF512B, ZNF682, ZNF695, ZNF7, ZNF771, ZNF778, ZNF839

Down-regulated or lower (300):
A4GALT, AARS1, ABCC10, ABCD4, ABI3BP, ADAM19, ADAM20, ADAM8, ADAMTS7, ADAMTS8, ADGRL1, ADI1, ADORA1, ADRA1A, AHR, AKAP6, ALDH7A1, AMELY, AMN, ANK1, ANKRD26, AOC4P, APBA1, APBA3, ARHGEF10L,
ARID4B, ASAP3, ATF7, ATP8B1, ATR, ATRAID, AVPR2, BARD1, BNIP1, BPESC1, BPNT1, BRPF1, BTF3, BTN2A3P, C13ORF41, C14ORF56, C2CD2L, CABP2, CACNA1C, CD19, CD27, CD79A, CEACAM21, CEMP1, CEP57,
CERS2, CFAP410, CHST8, CNPY4, COIL, COL5A2, COPS7B, COX7B, CRHR2, CXCR3, CYP27A1, CYP2C19, DAZAP2, DCUN1D2, DHRS12, DHX38, DNAJB12, DNM3, DOC2B, DRD4, DRP2, DSTN, DSTYK, DTX4, DYRK1B,
E2F6, EDRF1, EFEMP2, EIF2AK2, EMSY, ENTPD2, ENTR1, EPS15L1, EXD3, EXOSC9, F2RL3, FAM182A, FASTK, FECH, FIS1, FMO6P, FN1, FOXF1, GCK, GHSR, GJB4, GNA11, GNAI3, GNAS, GPATCH4,
GPR32, GPR50, GYPE, GZMH, GZMM, H4C1, HCG26, HDAC5, HIP1R, HIVEP3, HRK, HTR6, IFNA5, INAVA, INKA2, JAK3, JPH2, JPT2, KAT6A, KCNA2, KCNC2, KCTD2, KIAA0040, KIF1C, KIF20B,
KIF2A, KIR3DL1, KPNA1, KRT35, KRTAP9-9, KSR1, LAMP2, LIME1, LINC00260, LOC100127886, LOC400084, LRP1, LRRC23, LUC7L2, LYRM9, MADD, MAFK, MAP1B, MAP2K4, MAP3K11, MAP4, MC3R, MDFI, MECP2, MED9,
MET, METTL25B, MGC4859, MIIP, MISP, MKRN2, MNX1, MRC2, MRM1, MROH9, MRPL13, MRPL40, MRPS18A, MTHFD1, MTMR1, MXD3, MYO9B, MZB1, N4BP3, NAGLU, NDRG3, NDUFAF5, NENF, NLGN4Y, NOL9,
NPAS2, NPHS2, NPPA, NPPB, NXN, OGG1, OR1G1, OR2F2, OR3A2, OSBPL10, PACC1, PAX3, PAX5, PCCA, PDGFB, PHF2, PHKG2, PHTF2, PLA2G10, PLAUR, POU2F2, POU6F1, PPP1R12A, PPP1R15A, PPP4R4,
PRDM13, PREX2, PRKAG2, PRKCA, PRKRIP1, PRR14L, PRSS8, PSEN2, PSG2, PSG7, PSMD2, PTH, PTPN11, PTPRS, PXN, PYCR1, R3HDM2, RASA3, RBM12B-AS1, RBM17, RBMX2, RENBP, RGS7, RIPK2, RPL22,
RRBP1, SAP30L, SC5D, SCNN1G, SETD2, SETMAR, SFI1, SGF29, SH2D3A, SH3BGRL3, SIGLEC8, SIPA1, SLC26A1, SLC26A10P, SLC66A1, SMAD9, SMAGP, SMIM2, SNRNP35, SOX1, SPATA2, SQSTM1, SSH3, SSX7, STK38,
STX2, SUPT3H, TACSTD2, TAF4B, TBC1D29P, TBX4, TCF3, TCHH, TCP11L1, TEX15, THAP11, TIMCC, TMEM184C, TNFRSF4, TNFSF18, TNR, TP63, TRAF2, TRAP1, TRAPPC10, TRAPPC3, TRIB1, TRPM1, TSSC4, TTTY2,
TUBA1A, TUBD1, TXLNG, TXNRD1, UBR4, UBXN4, UCP3, UFD1, USP10, VILL, VPS13D, VPS16, WNT16, WNT8B, YWHAH-AS1, ZBED2, ZBP1, ZDHHC18, ZIC4, ZNF133, ZNF157, ZNF280A, ZNF41, ZNF444, ZNF821

Gene list: GPR61 knockdown 96h HEPG2
